# PRPH2

Organism: Homo sapiens
Source: Harmonizome dataset CM4AI KOLF21J CRISPRi Gene Perturbation Atlas
Set type: gene perturbation
Association: gene-gene perturbation associations by differential expression of gene A following perturbation of gene B
Measurement: gene expression by RNA-seq

peripherin 2 (retinal degeneration, slow). The protein encoded by this gene is a member of the transmembrane 4 superfamily, also known as the tetraspanin family. Most of these members are cell-surface proteins that are characterized by the presence of four hydrophobic domains. The proteins mediate signal transduction events that play a role in the regulation of cell development, activation, growth and motility. This encoded protein is a cell surface glycoprotein found in the outer segment of both rod and cone photoreceptor cells. It may function as an adhesion molecule involved in stabilization and compaction of outer segment disks or in the maintenance of the curvature of the rim. This protein is essential for disk morphogenesis. Defects in this gene are associated with both central and peripheral retinal degenerations. Some of the various phenotypically different disorders are autosomal dominant retinitis pigmentosa, progressive macular degeneration, macular dystrophy and retinitis pigmentosa digenic. [provided by RefSeq, Jul 2008] (NCBI Entrez Gene Database, 5961)

Increased expression (263):
RUFY4, DMRT1, FCRLB, C1QTNF9B, CSGALNACT1, ADRB1, PCDHA11, GPR20, SLC12A5, IL21R, NRBP2, OR2A12, LTBP2, ABCA10, PROC, ISLR2, LOC124902694, RIN1, SLC5A8, TMC8, OR52N2, MEIG1, MATCAP2, SYT15B, TM4SF19,
RHOJ, SACK1F, RIMBP2, ADTRP, CDC123, EMCN, CLEC19A, SLC10A6, HES4, SLC35G6, ADGRE3, SERPINA10, GNLY, HEATR9, CELF3, SPINK4, TMEM176B, CAMK1G, MAGEA8, GLUD2, FAM9C, GJB1, GYPB, F2, SYCE3,
ITIH6, CLEC14A, NUDT17, NPIPA5, LBX2, CORO6, PRDM13, LGALS4, FAM229A, TNS4, LVRN, NLRP10, MTERF1, SLC39A5, ARHGEF15, HENMT1, POSTN, TPSD1, CACNG1, MS4A14, MYO1D, FAM180A, SPMAP2L, GIPC3, BGN,
MYH7, RHCG, VAT1L, LIPF, FOXC1, MAGIX, FAM228A, GATA6, HNF1A, NECTIN4, ETFRF1, SPEGNB, FAM240C, C1orf232, PNMA8C, TERB1, TAFA3, SPACA9, GK3, RTL6, GAREM1, TTLL13, GDF6, GDF7, SAMD15,
RLBP1, DNAI2, OR2A25, PLVAP, FER1L6, MYT1L, COX4I2, HLX, CD5, LILRA6, IL11RA, PCDHA6, CFAP99, ZNF862, CCR8, CCR3, GJD2, OAF, BHLHA9, BRSK1, DTX4, C1orf162, CACNA1S, ITK, UCN,
TCEA3, CPSF4L, CDHR5, FAM163A, EMX2, SLC52A1, LAIR1, NPFFR1, SLC6A13, GABRR1, EMP1, AQP3, KLHL1, GPR12, P2RX7, SMIM22, JMJD8, CCDC88B, PCDHGB2, KCNK4, ZSCAN4, CD27, NLRC3, POF1B, NUPR1,
TEKT5, SSC5D, TMPPE, CLEC1A, GPC4, LGALS14, ALG1, KCNA3, MEIS1, CPN2, FBXO15, ZNF835, RGS8, BCL2L15, ADGRD1, NOAZFP, ZNF843, SLCO2B1, ABCB1, FGR, LRRC3, HTR1B, CRHBP, GPR62, SLC6A20,
SIDT1, NBPF8, MLC1, NTAN1, PADI1, TTC36, LRRC31, C17orf100, SYTL4, SLC51B, LAMP5, APOL6, HHIPL2, TAS2R46, TNS2, PCDHGA12, EN1, HRG, METTL15, PSD4, ICAM4, C5orf46, ASCL5, ASCL2, LPO,
PPEF1, ABCA13, TBC1D28, ANKRD33, PRSS54, FOSB, ADIRF, PKLR, MST1, BICDL1, PDE8A, DOP1B, AHNAK, CIAO3, TXNDC15, MSANTD7, ME3, SSUH2, TM9SF1, TPM4, SRP9, YARS1, NREP, HMMR, KCNMB2,
FKBP1A, ISCA2, DCTPP1, ZNF75A, PKIB, CRLF1, NEK8, DHTKD1, PCDHA10, TMEM125, CNOT12, CSNK2B, PHLDB2, PPIE, AP1AR, PLXDC2, CITED2, BKGD, TM2D1, RNLS, CEP70, KIF21A, FUCA1, BLOC1S2, RBFOX2,
CMSS1, ASB1, C8orf76, TTLL5, RER1, RPGRIP1L, NANP, SOS1, SDHAF3, CHAC2, ZSWIM6, MBOAT2, TOX3

Decreased expression (128):
- PMP22 (peripheral myelin protein 22)
- KLK8 (kallikrein related peptidase 8)
- NBPF14 (NBPF member 14)
- SERPINF2 (serpin family F member 2)
- PIWIL4 (piwi like RNA-mediated gene silencing 4)
- ZNF471 (zinc finger protein 471)
- DPF3 (double PHD fingers 3)
- ACTL10 (actin like 10)
- PTPRB (protein tyrosine phosphatase receptor type B)
- EXOC3L2 (exocyst complex component 3 like 2)
- LCN10 (lipocalin 10)
- TRAF3IP3 (TRAF3 interacting protein 3)
- NELL1 (neural EGFL like 1)
- AKR7L (aldo-keto reductase family 7 like (gene/pseudogene))
- DGAT2 (diacylglycerol O-acyltransferase 2)
- IFIH1 (interferon induced with helicase C domain 1)
- DEPDC7 (DEP domain containing 7)
- LKAAEAR1 (LKAAEAR motif containing 1)
- CDK5RAP2 (CDK5 regulatory subunit associated protein 2)
- WAS (WASP actin nucleation promoting factor)
- MYBPC1 (myosin binding protein C1)
- FLI1 (Fli-1 proto-oncogene, ETS transcription factor)
- XDH (xanthine dehydrogenase)
- NIPSNAP3B (nipsnap homolog 3B)
- TNFAIP3 (TNF alpha induced protein 3)
- CXCL2 (C-X-C motif chemokine ligand 2)
- TRPV3 (transient receptor potential cation channel subfamily V member 3)
- TUFM (Tu translation elongation factor, mitochondrial)
- PGBD4 (piggyBac transposable element derived 4)
- ETV7 (ETS variant transcription factor 7)
- GAD1 (glutamate decarboxylase 1)
- FIBCD1 (fibrinogen C domain containing 1)
- ARID5B (AT-rich interaction domain 5B)
- RCSD1 (RCSD domain containing 1)
- MRPL53 (mitochondrial ribosomal protein L53)
- PCDHGB6 (protocadherin gamma subfamily B, 6)
- CBLIF (cobalamin binding intrinsic factor)
- CNTD1 (cyclin N-terminal domain containing 1)
- SLC31A2 (solute carrier family 31 member 2)
- CFAP141 (cilia and flagella associated protein 141)
- ABHD12B (abhydrolase domain containing 12B)
- LOC124904542 (uncharacterized LOC124904542)
- NOTCH4 (notch receptor 4)
- INSL6 (insulin like 6)
- LOC122526780 (uncharacterized LOC122526780)
- VPS13C (vacuolar protein sorting 13 homolog C)
- SMIM47 (small integral membrane protein 47)
- TIMM44 (translocase of inner mitochondrial membrane 44)
- ACRV1 (acrosomal vesicle protein 1)
- BCO1 (beta-carotene oxygenase 1)
- PABPC4L (poly(A) binding protein cytoplasmic 4 like)
- ENKUR (enkurin, TRPC channel interacting protein)
- NCKIPSD (NCK interacting protein with SH3 domain)
- GABRB1 (gamma-aminobutyric acid type A receptor subunit beta1)
- PLET1 (placenta expressed transcript 1)
- RPL37 (ribosomal protein L37)
- IL20RB (interleukin 20 receptor subunit beta)
- TPTE2 (transmembrane phosphoinositide 3-phosphatase and tensin homolog 2)
- RASSF9 (Ras association domain family member 9)
- CCDC71 (coiled-coil domain containing 71)
- DDB2 (damage specific DNA binding protein 2)
- KIF18A (kinesin family member 18A)
- TYW5 (tRNA-yW synthesizing protein 5)
- USP18 (ubiquitin specific peptidase 18)
- ATRX (ATRX chromatin remodeler)
- SPRING1 (SREBF pathway regulator in golgi 1)
- HDGFL3 (HDGF like 3)
- LOC122455342 (testis-specific serine/proline-rich protein)
- ACAA2 (acetyl-CoA acyltransferase 2)
- MTMR2 (myotubularin related protein 2)
- OXSR1 (oxidative stress responsive kinase 1)
- TRIM61 (tripartite motif containing 61)
- SIDT2 (SID1 transmembrane family member 2)
- TAFA2 (TAFA chemokine like family member 2)
- APBB3 (amyloid beta precursor protein binding family B member 3)
- RAB3A (RAB3A, member RAS oncogene family)
- SPMIP4 (sperm microtubule inner protein 4)
- SPATA24 (spermatogenesis associated 24)
- ZNF814 (zinc finger protein 814)
- NHERF2 (NHERF family PDZ scaffold protein 2)
- AKAP9 (A-kinase anchoring protein 9)
- SEC22B (SEC22 homolog B, vesicle trafficking protein)
- CDH26 (cadherin 26)
- TBC1D9 (TBC1 domain family member 9)
- PIAS4 (protein inhibitor of activated STAT 4)
- ARHGAP24 (Rho GTPase activating protein 24)
- FTCDNL1 (formiminotransferase cyclodeaminase N-terminal like)
- SPATA13 (spermatogenesis associated 13)
- TOP1MT (DNA topoisomerase I mitochondrial)
- PLEKHO2 (pleckstrin homology domain containing O2)
- CUEDC2 (CUE domain containing 2)
- ZC2HC1C (zinc finger C2HC-type containing 1C)
- NBPF9 (NBPF member 9)
- GPR155 (G protein-coupled receptor 155)
- UNC119 (unc-119 lipid binding chaperone)
- DACH1 (dachshund family transcription factor 1)
- PNPLA7 (patatin like domain 7, lysophospholipase)
- NUDT8 (nudix hydrolase 8)
- PAFAH1B2 (platelet activating factor acetylhydrolase 1b catalytic subunit 2)
- POMGNT2 (protein O-linked mannose N-acetylglucosaminyltransferase 2 (beta 1,4-))
- PINX1 (PIN2 (TERF1) interacting telomerase inhibitor 1)
- RAF1 (Raf-1 proto-oncogene, serine/threonine kinase)
- TNFAIP8L2-SCNM1 (TNFAIP8L2-SCNM1 readthrough)
- RGS2 (regulator of G protein signaling 2)
- GIT1 (GIT ArfGAP 1)
- TBC1D19 (TBC1 domain family member 19)
- RHD (Rh blood group D antigen)
- EIF4A3 (eukaryotic translation initiation factor 4A3)
- HSPA12B (heat shock protein family A (Hsp70) member 12B)
- CDCP1 (CUB domain containing protein 1)
- TADA1 (transcriptional adaptor 1)
- CSNK1G2 (casein kinase 1 gamma 2)
- MTRES1 (mitochondrial transcription rescue factor 1)
- MAD2L2 (mitotic arrest deficient 2 like 2)
- ACCS (1-aminocyclopropane-1-carboxylate synthase homolog (inactive))
- CPM (carboxypeptidase M)
- IRF9 (interferon regulatory factor 9)
- AKAP6 (A-kinase anchoring protein 6)
- CFAP46 (cilia and flagella associated protein 46)
- TGDS (TDP-glucose 4,6-dehydratase)
- RIPOR3 (RIPOR family member 3)
- NKIRAS2 (NFKB inhibitor interacting Ras like 2)
- SHTN1 (shootin 1)
- GGCX (gamma-glutamyl carboxylase)
- NEFL (neurofilament light chain)
- DDX6 (DEAD-box helicase 6)
- ARPIN (actin related protein 2/3 complex inhibitor)
- ZNF395 (zinc finger protein 395)
